Organism: Homo sapiens
Source: Enrichr library L1000 Kinase and GPCR Perturbations
Set type: genes differentially expressed after knockdown, knockout, mutation or overexpression of the named gene
Resource: https://clue.io/

Up-regulated or higher (300):
KLHL21, CALCR, TRGV5, DHODH, WDR7, MED6, VPS53, PRPF18, ST8SIA1, SLC4A1AP, ANP32A, NUCB2, PDCD5, CCR6, DRD2, UTP14A, CLN8, PPCDC, WNT16, QSER1, PCM1, HOXB9, TLX3, MRPS11, DNAJC28,
FOXP3, UFL1, ALDH6A1, NME7, ITGAM, HOXA6, ZNF576, MTMR6, SDR39U1, MBTD1, PIWIL2, TNFRSF9, IKZF5, RPL7, ALX4, EXOC5, CEP350, TIPARP, HSD3B1, KCNH2, APOBEC1, CDC14B, PDPR, FOXB1, ZNF76,
PHC3, CYP19A1, ACKR5, CCDC40, SP4, OR7E24, SNCA, FBXW10B, C5AR2, COX10, SSH1, URGCP, IFFO1, SNAPC3, AVPR1A, ATP6V1G2, FOSL1, PPP2R5A, EN1, PLAUR, CHPF, ZP2, H2BC17, OPA3, STYXL1,
COL8A2, PI4KB, FKBP10, UTP6, MCTP1, HECW1, DHRS7B, DDX17, NFS1, SH3PXD2A, MTNAP1, TAS2R9, KIF25, BRINP2, CLN5, MBD1, ABHD18, RBM12B, DHX29, ZNF302, SLC28A2, NOTCH1, FAM66D, TIMM8A, TSPAN31,
LY6G6E, SCML1, KCNG2, SNX6, TCF12, C1GALT1, CD300A, RPL23AP7, LOC100507009, NARS2, RNF17, CBFA2T3, GPR39, REPS1, DOC2A, KCNV1, COX11, SLC38A12, HYDIN, ZNF500, ZNF37BP, DMXL2, CTAGE1, MAP2K5, COX6B1,
WNK1, NPEPL1, KCNK2, LRRC37BP1, ZNF480, FGF1, TFB1M, MYEF2, DDB1, FAM120A, TP53AIP1, BCS1L, NDUFA2, RPL32, AKAP10, EPHA5, RERGL, GAPDH, ARNT, SMC5, TMEM222, TMEM184C, SUPT7L, SDHD, ZNF280B,
FAM106A, ABHD4, RUNDC3A, PSMD9, ZNF286A, DNAJB4, GAK, OR2B6, NFIC, SLC6A6, FBXO9, DNAH2, PAGR1, GNL3, MMP27, SLC38A10, SUZ12P1, AREL1, CLPX, GPATCH8, RHOT1, IL6, LOC400084, PPP1R12A, PYCR3,
GJA9, DBR1, VEZT, QPCTL, KLF3-AS1, SEC24A, SLC24A1, MAL, FOXD2, RPL39, SCG3, GNL3LP1, RPS4X, MRPL20, CCT8L2, LCMT2, TRAV8-3, SRI, TSLIG3A, BBIP1, LINC00260, SOD1, CSTB, RPL30, CNNM2,
SMIM7, AHCTF1, C11ORF48, COQ8A, OPRM1, NFX1, CLCN5, CCDC90B, RABL3, RPH3A, FOXH1, NAG18, COL2A1, ZNF16, ATP6AP2, KCNA4, SQOR, NPAS3, LIN7A, HOXD12, RPL35A, RAD17, ACTR1B, SPTBN2, SIL1,
CABP5, AVPR1B, AAGAB, CHRM3, RPS13, CERS2, SIRPB1, BTNL3, FRMD8, TSLIG2, BCO1, RPS18, ERCC8, MED18, COPB1, TMEM147, NR2C1, E2F3, WTAP, HEPH, RPL41, PHF21A, ARHGAP12, RPL7A, YWHAH-AS1,
UCP1, MYCNOS, SNRPD2, GMEB1, SH2B1, PILRA, RSU1, ZNF613, PPARA, SPHK2, ADCY7, EXOSC1, SEPTIN4, XYLB, PDPN, TRIM15, RPS23, CYP20A1, KLHDC10, NUDT7, SEC23B, MYO15A, ZBTB7A, LOC157562, IFNA16,
DUSP4, HDLBP, KATNIP, VPS37A, POU4F2, L2HGDH, ARL3, LOC730227, RPL23A, SLC23A2, KLF12, GCA, ZFHX2, FAM193A, RBX1, QTMAN, XRCC6, FLJ20712, LOC100130741, STUM, C1orf159, ASAP1-IT1, PICALM, AMELX, OR52A1

Down-regulated or lower (300):
PDE6A, C11orf16, OTOF, HEYL, SMARCD2, ADGRB2, H2AC15, PSPN, ADAM30, JPH3, ZNF3, IL11RA, PLEKHM2, ACTN3, KLF15, TPSD1, MSI1, HTR1A, SPTAN1, ABCA6, DESI2, DOCK10, CCIN, AP3D1, ACR,
PCDHGB5, IQSEC3, CNGB1, C1orf174, TRIB2, PDIA6, CAMK2A, GOLGA1, EPM2AIP1, PVT1, EHMT1, KNOP1, TBC1D13, MLST8, RTEL1, MYCBP, TMEM121, MROH7, STMN4, VAMP7, HRH2, RGS3, NCAN, LMAN2, VENTX,
DUSP3, PRX, SLC22A13, DNMT1, POLR2E, EHBP1L1, ADD2, TRPV4, TELO2, NECAB2, ILRUN, ADCY3, BCAP29, RBBP9, CCAR2, PLAU, OPRD1, ICOSLG, KAT6A, DOHH, SIX5, PPEF2, CYP2D6, HPGDS, IFT22,
GLE1, ASIC3, LOC157627, MAGIX, TLE5, CAPN11, CHAF1A, MCMBP, TIMELESS, MAST1, RNF216, CDCA3, HPS4, CRYGA, CACNG2, FKBP8, PRRG4, TMEM109, BRME1, MYL6, LIN7B, CDC25A, PON3, ARHGDIA, CARM1,
ARHGEF3, TSR3, DGKI, CHRM4, MEX3D, DNAJC4, ARHGEF5, PPP2R3C, SLC6A2, SARDH, NEDD9, SPATA6L, TRIM10, SLC52A2, MAP7D3, HNRNPUL2, NT5DC2, TRIM24, SLC5A2, CHRDL1, RAB11B, ZNF510, EPB41L3, ECHDC3, TTC12,
INTS1, BTBD2, SLC2A9, LRCH1, UBE3C, PIP5K1C, SNTB2, TBC1D31, MVB12B, RBM15B, SSTR4, RNF126, LIMS2, GAS2L1, BYSL, CYLC2, CDC45, TSKS, CD6, AGFG2, AIRE, POLR2D, ANKRD34C, YBX2, CEP250,
ADAM29, FBXO22, PLEKHG3, FGA, DSCC1, YY2, PCIF1, SHC3, DTX3, AGAP2, HS3ST3B1, PLAAT2, TRRAP, HMGA2, WDR70, PSRC1, MIR622, CDK2, BRD7P3, PFAS, RALY, LRRC3, ATF6B, CRYGC, RHBDL1,
PRSS3, POU3F3, EGLN1, CCKAR, MRPL28, FZR1, MCAM, CUTA, GRIP1, HDAC3, SERPINF2, MED16, MIR600HG, TUG1, MGAT4B, FGF14, SIK2, POLD1, VAV2, MYO9B, NHLH1, CYP2U1, TNK2, MYH3, MEAK7,
PPIL6, DHRS7, STK16, ACOT11, PSMC3IP, URB1, RWDD2B, GMIP, MAP2K7, CEP41, SPAG5, SAA3P, ARFRP1, NACAD, C3orf36, MEIS3P1, EFNA2, TRMT2A, PCDHA10, DUSP26, MBD3, PCID2, MTAP, SMARCC1, GALK1,
ZYX, SERPING1, MYBBP1A, IPPK, TNPO3, DDIT3, SAMD4B, GRIK3, CDC6, KCNJ6, AKAP5, NXPH4, NCAPH2, DGCR8, DHX30, LOC100507284, FOXN3, AGK, NHLH2, CRACDL, FOXRED2, ELK4, EPO, ADAMTS8, ZNF74,
ZNF343, KCNA6, NUP85, SYN1, PFDN6, GGA2, SENP2, SGCA, KIF1C, TMEM106C, PAK3, LILRP2, HYAL2, STIP1, ZBTB7B, CENPO, ENAH, LTBP3, NR3C1, PITX3, PRPS1L1, DGKQ, WDR4, PTPRN, YBX1,
RHOBTB2, SRC, PRKCA, HDAC11, KIF4A, TRPC6, GNAT1, RAG1, SLC19A4P, NEU3, CDX4, PBOV1, KIF15, PRKACG, HOXD10, GLP2R, POLD4, TLX2, ZFC3H1, GFOD1, DCTN1, DUX1, GMFG, SLC52A1, HCRTR1

Gene list: RPS6KA2 knockdown 96h MCF7
